Organism: Homo sapiens
Source: Harmonizome dataset CMAP Signatures of Differentially Expressed Genes for Small Molecules
Set type: small molecule perturbation
Association: gene-small molecule associations by differential expression of gene following small molecule perturbation
Measurement: gene expression by microarray

Increased expression (98):
- AAMDC (adipogenesis associated Mth938 domain containing)
- ACSBG1 (acyl-CoA synthetase bubblegum family member 1)
- ADD3 (adducin 3)
- AGFG2 (ArfGAP with FG repeats 2)
- AHNAK2 (AHNAK nucleoprotein 2)
- BAIAP2 (BAR/IMD domain containing adaptor protein 2)
- BAIAP3 (BAI1 associated protein 3)
- BEX4 (brain expressed X-linked 4)
- CAVIN1 (caveolae associated protein 1)
- CCDC28A (coiled-coil domain containing 28A)
- CEP104 (centrosomal protein 104)
- CEP76 (centrosomal protein 76)
- CHST12 (carbohydrate sulfotransferase 12)
- CLBA1 (clathrin binding box of aftiphilin containing 1)
- CORO1A (coronin 1A)
- CRISPLD2 (cysteine rich secretory protein LCCL domain containing 2)
- CSGALNACT2 (chondroitin sulfate N-acetylgalactosaminyltransferase 2)
- CSRP2 (cysteine and glycine rich protein 2)
- CXADR (CXADR cell adhesion molecule)
- CYP46A1 (cytochrome P450 family 46 subfamily A member 1)
- DHRS2 (dehydrogenase/reductase 2)
- DNAJC12 (DnaJ heat shock protein family (Hsp40) member C12)
- DNAJC6 (DnaJ heat shock protein family (Hsp40) member C6)
- DPYSL4 (dihydropyrimidinase like 4)
- EAF2 (ELL associated factor 2)
- ELOVL4 (ELOVL fatty acid elongase 4)
- EPOR (erythropoietin receptor)
- EPPK1 (epiplakin 1)
- FKBP1B (FKBP prolyl isomerase 1B)
- FLRT3 (fibronectin leucine rich transmembrane protein 3)
- FN1 (fibronectin 1)
- FYN (FYN proto-oncogene, Src family tyrosine kinase)
- GCA (grancalcin)
- GEM (GTP binding protein overexpressed in skeletal muscle)
- GLRX (glutaredoxin)
- GRK5 (G protein-coupled receptor kinase 5)
- GTF2B (general transcription factor IIB)
- HABP4 (hyaluronan binding protein 4)
- HEY1 (hes related family bHLH transcription factor with YRPW motif 1)
- HIC2 (HIC ZBTB transcriptional repressor 2)
- HSD17B11 (hydroxysteroid 17-beta dehydrogenase 11)
- HSPA2 (heat shock protein family A (Hsp70) member 2)
- IMPA1 (inositol monophosphatase 1)
- INSIG1 (insulin induced gene 1)
- KIF5C (kinesin family member 5C)
- LIMA1 (LIM domain and actin binding 1)
- MAN1A1 (mannosidase alpha class 1A member 1)
- MAP1A (microtubule associated protein 1A)
- MAP1B (microtubule associated protein 1B)
- MAPRE2 (microtubule associated protein RP/EB family member 2)
- MARK4 (microtubule affinity regulating kinase 4)
- MLF1 (myeloid leukemia factor 1)
- MMD (monocyte to macrophage differentiation associated)
- NEDD9 (neural precursor cell expressed, developmentally down-regulated 9)
- NME5 (NME/NM23 family member 5)
- NME7 (NME/NM23 family member 7)
- NPC1 (NPC intracellular cholesterol transporter 1)
- NPL (N-acetylneuraminate pyruvate lyase)
- NRTN (neurturin)
- NXN (nucleoredoxin)
- OPTN (optineurin)
- PADI3 (peptidyl arginine deiminase 3)
- PAIP2B (poly(A) binding protein interacting protein 2B)
- PARP16 (poly(ADP-ribose) polymerase family member 16)
- PDE4DIP (phosphodiesterase 4D interacting protein)
- PIK3CD (phosphatidylinositol-4,5-bisphosphate 3-kinase catalytic subunit delta)
- PRPH (peripherin)
- RAB40B (RAB40B, member RAS oncogene family)
- RGL1 (ral guanine nucleotide dissociation stimulator like 1)
- RGS2 (regulator of G protein signaling 2)
- RPL3L (ribosomal protein L3 like)
- RPS6KA5 (ribosomal protein S6 kinase A5)
- RUNDC3B (RUN domain containing 3B)
- SAT1 (spermidine/spermine N1-acetyltransferase 1)
- SELENOP (selenoprotein P)
- SERPINB9 (serpin family B member 9)
- SERPINI1 (serpin family I member 1)
- SH3BGR (SH3 domain binding glutamate rich protein)
- SH3GL3 (SH3 domain containing GRB2 like 3, endophilin A3)
- SIRT4 (sirtuin 4)
- SLC17A7 (solute carrier family 17 member 7)
- SNN (stannin)
- SOX9 (SRY-box transcription factor 9)
- SPTAN1 (spectrin alpha, non-erythrocytic 1)
- STXBP1 (syntaxin binding protein 1)
- SYT11 (synaptotagmin 11)
- TMSB15A (thymosin beta 15A)
- TRAFD1 (TRAF-type zinc finger domain containing 1)
- TTBK2 (tau tubulin kinase 2)
- TUFT1 (tuftelin 1)
- TXNIP (thioredoxin interacting protein)
- WDR19 (WD repeat domain 19)
- WDR47 (WD repeat domain 47)
- WIPI1 (WD repeat domain, phosphoinositide interacting 1)
- ZCCHC24 (zinc finger CCHC-type containing 24)
- ZDHHC11 (zDHHC palmitoyltransferase 11)
- ZNF10 (zinc finger protein 10)
- ZNF204P (zinc finger protein 204, pseudogene)

Decreased expression (99):
SEMA4C, IRS1, AP5S1, SMYD5, WDR74, MSL1, PRR15L, SH3GLB2, PGD, FAM30A, RCC1L, CHST15, NFIC, SERPINH1, EFNA1, STC2, CBR3, TLCD3A, CTPS1, GATA3, ACKR3, NRIP1, YJU2, AMIGO2, ASPSCR1,
CDT1, PLEKHO1, TRIB3, SMG9, SYTL2, TMA16, IRX5, INAVA, MYC, FOXA1, CTCF, MEPCE, SMAD7, TNFRSF12A, SNHG3, P2RY6, ESRP2, COG7, KEAP1, CRIP2, CUL1, NUAK1, POGK, RASGRP1, GABPB1,
ID1, SUV39H1, ZNF787, RHBDF2, SIAH2, RPRD2, ZNF692, CTDSP1, XBP1, PGP, SFMBT1, COA7, GTF2IRD1, PHLDA3, ADNP, TSSC4, CLN3, BRINP3, CYREN, BCAR3, TMEM268, PPRC1, PTPN9, LRP8, ZC3H4,
CBFA2T3, TSKU, EGR3, LTBR, INHBB, MAGEF1, SRSF4, TPRA1, CCND1, MYD88, PLK1, TOE1, DKK1, CENPB, SPAG7, ZHX2, FOXC1, PSMC3, ZIC1, NFKB1, SETD1B, RBM23, SLC29A2, ZBED5

Gene list: trichostatin A-6910
